Organism: Homo sapiens
Source: Harmonizome dataset LINCS L1000 CMAP Chemical Perturbation Consensus Signatures
Set type: small molecule perturbation
Association: gene-small molecule associations by differential expression of gene following small molecule perturbation
Measurement: gene expression by L1000 assay

Increased expression (405):
TPSD1, PPIA, ANPEP, MCUR1, TULP1, LPCAT3, CRYGC, C22orf31, RPS18, PYY2, FER, KCNH4, RPS6KB2, OXT, GSDMD, ASAP3, EEF1AKMT2, NAAA, FGF6, CCL22, MBL1P, SCN5A, DONSON, CCDC70, HNF1B,
NKX6-1, SLC6A7, PLXNA3, PDE6G, ELN, MATN4, WIF1, TOM1L2, NBR2, CIDEC, ZBTB7B, HADHA, COASY, NOS3, IBA57, PIGT, KLK14, FNDC8, DNAH3, MARCHF6, IL21R, TRPV4, BTNL3, RFX2, BCL2L11,
IRF4, GJA8, FEZ2, POU3F4, GPRC5C, SLC6A2, BTNL8, IBSP, AQP7, PDXK, DHX58, TAF6L, EIF5B, MELTF, RPS23, MALL, FLVCR2, KANK3, JPT2, PDIA2, OBSCN, CYB561, PDGFB, PITX3, ERCC2,
PCDHB6, OXCT2, CHPF2, FGF18, PIWIL2, RBPJL, PEX2, SCNN1B, IL17RC, HOXC13, RPL32, CHPF, SLC13A4, RAB5IF, LIPE, EFEMP1, GRK1, WDR4, ADAMTS13, MAVS, SLC6A4, CBR3, PHKG1, PRRX2, GDPD2,
PDGFA, WRN, SMAD6, POU2F2, SNAI1, PYY, GLB1, GOLM1, NEUROG1, HOXD10, PRMT7, LMO1, PCDH1, IDH3G, CACFD1, ZNF324B, SLC18A3, PCDHB3, RARG, NOS1, TTPAL, CRYBB2, BCAP31, RPL7A, IHH,
ITSN1, NAA10, SMPD3, TBKBP1, ERVMER34-1, RHOG, VGLL1, HTRA2, DUSP2, ARHGEF3, BATF3, WDR62, CTSZ, BST2, CENPO, SLC43A3, ATXN3, HS6ST1, LMX1B, ADAMTS2, SSTR5, CLCN1, ABCD1, LCN1, TGIF2,
DSE, NUP93, RBM34, TOMM34, IGSF3, MSI1, TACO1, SAMD4B, RPS10, DNASE1L2, NUCB1, ILRUN, PRPF40A, ASCC3, CYP4F12, WNT6, DOCK1, PACS1, MAP3K10, DVL3, PCDHB13, IL22RA1, TSPAN1, ACOT8, HABP4,
TMEM164, KDELR1, CCDC57, EFHC1, HROB, ITPKC, NPAS1, IFI35, TNFRSF4, RSPH6A, GPAA1, CCDC85C, SF3B4, POMT2, TWIST1, PRELP, TNP1, PRKCG, LAGE3, ZBTB32, ABHD4, MLN, DUX4L8, HDAC3, TATDN2,
GMPPA, KCNQ4, ACTL7A, ERG28, GIP, PNPO, FAM222B, FBXO24, ZNF79, ESPN, TRAF4, FMNL1, WFDC8, MAPK4, DPEP3, RETSAT, ANKFY1, PRDM11, PSKH1, MAP3K3, ADGRB1, ARR3, B4GAT1, NCK2, S1PR2,
CELP, KCNIP2, OVOL1, PRRG3, APH1A, MKRN3, PDCD2, POM121, ANKRD26, ETFB, TNFRSF13B, WNT7A, SEMA3B, EDC3, FBXO22, GBX1, NOVA2, ABHD8, GNAT1, ZNF587, DDA1, PHKG2, PPIL6, PRDX6, CIDEA,
NPHS1, CDKN2B, ACADS, C11orf16, PMVK, RPL23A, VAPB, TUBA4B, MMD, ADAMTSL2, SEPTIN8, NOX5, OR1F2P, HNRNPUL2, DGAT1, DDX51, LRRFIP2, GUCA1B, FBLN5, P2RX3, POFUT1, RPL3L, SIT1, ST6GALNAC4, AGPAT2,
CCL17, PDIA5, NKX2-5, EPN1, MSC, UBL4A, LTA, BATF, OTOF, NKX2-8, AGER, TPH1, ATF7IP2, PBX2P1, LIMK1, MEF2A, JAG2, ZNF586, UNC119, GP9, APOA4, DLEC1, PTPN14, STK11, LAMA2,
S100A4, HOXC4, CRIP1, FRMD1, MRPL28, GPR107, RHOC, ATP6V0B, IGF2-AS, TMPRSS2, H1-2, ALOX15, PCDHB12, GRIK5, SLC66A1, RAB21, PNMA3, PRRG2, FANCE, ALPP, TBX10, BACE2, KCNF1, PARD6B, TNXB,
ACTL7B, CBX6, DENND6B, ALDH18A1, HEYL, C3orf36, B9D2, DLX6, SNX11, ABCF2, SLC26A2, RBM17, BFSP1, AMDHD2, CSK, DYRK1B, IGFLR1, LRBA, ZNF419, CCDC134, RAB11B, BCAS3, ALPL, HIF1AN, WNT8B,
HOXA1, PSORS1C2, HNF1A, OSBP2, HR, TTLL3, PLCG1, KMT2D, PDCD1, WDR41, BLMH, HNRNPAB, PRR4, NR2F6, ARHGEF18, DTX3, BABAM2, LFNG, ARHGEF15, DNASE1, SLC7A6, CCN5, PSPN, SGSM2, COLQ,
USP39, CRYBB3, PMEPA1, TMEM160, MAP3K19, CELA2A, NECTIN2, PNLIPRP2, PDZD2, ALS2CL, TM2D3, OR51E2, EBI3, UNC119B, CTSD, TOP6BL, CHKA, WWTR1, TTLL5, PRLH, VCX2, CATSPERZ, JAM2, ZNF428, RUNX3,
KCTD17, PDZD7, DRD2, CD1B, SLC35C1

Decreased expression (315):
AAK1, ANKRD34C, CTAGE1, MC2R, ZNF507, DLG2, SCGB1D1, SERPINB1, FOXN2, NMBR, CACNB2, IFNA14, SNAP91, CNKSR2, GABRA6, TAS2R16, SP4, MSRA, CLEC4E, DIAPH3, OR2W1, IFNA10, RNF128, BTBD8, IFNA4,
H2AX, KCNV1, CBLN1, TLR8, CUL5, LRRTM4, OR6A2, PPFIA4, ZFPM2, CA1, IFNA16, IFNA7, GRM1, KCNB1, ZNF74, BSN, CST7, M6PR, ATG10, TXNRD1, ST3GAL6, RPL38, MTMR8, GRM7, MMP8,
TOPORS, FSHR, KMO, MFSD1, CADM3, TSHR, FRMPD4, PRC1, FPR2, MNDA, PTEN, GABRA1, ZNF695, TPM1, MSTN, WDR45B, EIPR1, PARP8, IFNA5, RIC3, NRIP3, G6PC1, DLGAP2, DPY19L2P2, KIAA1549L,
USP29, GTPBP10, ERBB4, ELAVL4, HMGB1, MC5R, RIT2, HAO2, CCR1, POLR1HASP, SLC25A38, XKR8, NIPSNAP3B, KRTAP4-7, LAG3, CYP4A11, PCSK2, EHD3, ITM2B, TEX15, LINC00339, CCND1, FLI1, CSF2RB, CYRIA,
ITPR1, DGKI, CCL7, LBH, NID2, CYP7A1, PIK3CG, ITGB1BP2, CXCR6, PPBPP2, ASCL3, ADCYAP1, ZFY, PCLAF, GLS2, DEPTOR, WRNIP1, NSUN7, HECW1, DENND2D, ZNF257, KIAA0408, CSF3R, ADAMTS6, GMPR2,
AP1AR, SYPL1, LRRC37A4P, SH3GL2, MPO, KCNN2, RERGL, GSAP, RAB27A, MYO1F, TAS2R1, CHD2, ZNF702P, CCR2, TECTA, RRN3, RPA4, IFNA21, RP2, KLHL3, CCNB1IP1, NR3C2, PDE1C, SLCO1B1, VEGFA,
RAB26, EIF3H, DIO1, TAAR2, RPRM, BTN1A1, RELN, REXO2, RRAGB, RNASEH2B, MYH8, STAG3L4, CADPS2, CEACAM6, EIF3D, PRKG1, PGAP4, DIRAS2, DDAH1, PCTP, CPQ, TRPC5, SPTA1, EIF3M, THUMPD1,
TESMIN, IGSF6, TCEAL1, GNG13, EIF2D, AOAH, CXCL10, TMEM11, PRUNE2, ZNF85, ANKRD6, ZNF273, LRRC14, MGAT4C, LDB2, PLCB4, NTS, GRM6, RAVER2, TEX41, ADGRB3, FKBP15, SERPINB2, PTPN22, SLC38A10,
ABCC9, PADI4, BCHE, AJAP1, ZNF280D, HIPK3, CDKN1B, ZNF80, GPR18, RGS5, MPL, NUMA1, SLC4A1, RNASE2, HNRNPA1, TRIM48, PPP1R9A, PEX5L, GSTM4, TMEM144, GRM5, CCDC81, ERI2, ZNF529, SLC26A4,
CYP4F3, CAMTA1, MAGIX, ATG14, NRXN3, ADGRA3, CD244, ZNF345, IFFO1, GABRB1, LPA, FCHSD2, PRAMEF10, SIGLEC1, TYMS, IL33, TNFSF15, FAIM2, MACROH2A1, IGLL1, GSE1, ADH6, SLC2A3, DHRS7B, SYN3,
VAV3, TOP2A, PTTG1, TCP10L, ZNF204P, NR0B1, CYBB, ADAMTSL3, PIN4, SOCS6, POU1F1, TAS2R14, TBK1, CLEC5A, RACGAP1, FAM114A1, LGR5, RPS25, GYS2, P2RY13, HBD, OR12D3, ZNF214, LGALS13, ZNF34,
GZMK, PPP1R10, SIRPB1, B3GALT2, ZNF254, EIF2B1, NSUN5, ZIC3, CEACAM8, MYL4, TPX2, RNF19B, CADPS, ZNF682, MYBPH, TBC1D9, EI24, SPP2, SCAMP5, API5, ZCCHC4, FCN1, FOS, SIRAL2, RGN,
LRIF1, NOL4, NPVF, ECT2, GOLGA6A, AGTR2, SFI1, SLITRK3, FAM204A, GPX5, LHPP, OR2B2, APPL1, TNMD, NALF1

Gene list: BRD-K79213964
